CPC008 A549 6H-ncgc00185094-01-10.0
Homo sapiens, Enrichr library LINCS L1000 Chem Pert

Set type: genes differentially expressed after treatment with a drug or compound
Resource: https://clue.io/

Up-regulated or higher (56):
- ACTB (actin beta)
- ALDH1A3 (aldehyde dehydrogenase 1 family member A3)
- ALDH9A1 (aldehyde dehydrogenase 9 family member A1)
- ALDOA (aldolase, fructose-bisphosphate A)
- ANGEL2 (angel homolog 2)
- ARL4A (ARF like GTPase 4A)
- ASIC2 (acid sensing ion channel subunit 2)
- ATP11B (ATPase phospholipid transporting 11B (putative))
- ATP2B2 (ATPase plasma membrane Ca2+ transporting 2)
- CA12 (carbonic anhydrase 12)
- CCDC30 (coiled-coil domain containing 30)
- CCDC6 (coiled-coil domain containing 6)
- CCL19 (C-C motif chemokine ligand 19)
- CCND1 (cyclin D1)
- CD47 (CD47 molecule)
- CD8B (CD8 subunit beta)
- CLCN7 (Cl-/H+ antiporter 7)
- CLEC1B (C-type lectin domain family 1 member B)
- CLEC2B (C-type lectin domain family 2 member B)
- CNOT4 (CCR4-NOT transcription complex subunit 4)
- CTBP2 (C-terminal binding protein 2)
- DDB2 (damage specific DNA binding protein 2)
- DGCR6L (DiGeorge syndrome critical region gene 6 like)
- EHBP1 (EH domain binding protein 1)
- ELAVL2 (ELAV like RNA binding protein 2)
- ELOVL6 (ELOVL fatty acid elongase 6)
- ENC1 (ectodermal-neural cortex 1)
- FBP2 (fructose-bisphosphatase 2)
- FUT9 (fucosyltransferase 9)
- GMDS (GDP-mannose 4,6-dehydratase)
- HAVCR1 (hepatitis A virus cellular receptor 1)
- HSPA1L (heat shock protein family A (Hsp70) member 1 like)
- HTR5A (5-hydroxytryptamine receptor 5A)
- IDUA (alpha-L-iduronidase)
- IFNGR1 (interferon gamma receptor 1)
- IL6ST (interleukin 6 cytokine family signal transducer)
- ISG20L2 (interferon stimulated exonuclease gene 20 like 2)
- ITGB5 (integrin subunit beta 5)
- KCNJ12 (potassium inwardly rectifying channel subfamily J member 12)
- KCNQ1 (potassium voltage-gated channel subfamily Q member 1)
- KRT5 (keratin 5)
- L1CAM (L1 cell adhesion molecule)
- LGI1 (leucine rich glioma inactivated 1)
- LOXL1 (lysyl oxidase like 1)
- MLLT11 (MLLT11 transcription factor 7 cofactor)
- NOTCH1 (notch receptor 1)
- NPHS1 (NPHS1 adhesion molecule, nephrin)
- OR10J1 (olfactory receptor family 10 subfamily J member 1)
- PLP2 (proteolipid protein 2)
- PPID (peptidylprolyl isomerase D)
- PPIL2 (peptidylprolyl isomerase like 2)
- RETREG2 (reticulophagy regulator family member 2)
- SMAD3 (SMAD family member 3)
- STXBP1 (syntaxin binding protein 1)
- TERF2IP (TERF2 interacting protein)
- UBR7 (ubiquitin protein ligase E3 component n-recognin 7)

Down-regulated or lower (38):
- ABCA5 (ATP binding cassette subfamily A member 5)
- ADCY2 (adenylate cyclase 2)
- ALDH6A1 (aldehyde dehydrogenase 6 family member A1)
- APEH (acylaminoacyl-peptide hydrolase)
- ARHGAP11A (Rho GTPase activating protein 11A)
- ARHGAP25 (Rho GTPase activating protein 25)
- ARL4C (ARF like GTPase 4C)
- ARTN (artemin)
- ATP5MG (ATP synthase membrane subunit g)
- B4GALT7 (beta-1,4-galactosyltransferase 7)
- BBS7 (Bardet-Biedl syndrome 7)
- BLNK (B cell linker)
- BLOC1S1 (biogenesis of lysosomal organelles complex 1 subunit 1)
- CACNA1I (calcium voltage-gated channel subunit alpha1 I)
- CASP10 (caspase 10)
- CCDC15 (coiled-coil domain containing 15)
- CEP85 (centrosomal protein 85)
- CLPP (caseinolytic mitochondrial matrix peptidase proteolytic subunit)
- DEPDC5 (DEP domain containing 5, GATOR1 subcomplex subunit)
- DIDO1 (death inducer-obliterator 1)
- DPF2 (double PHD fingers 2)
- DUSP10 (dual specificity phosphatase 10)
- DVL2 (dishevelled segment polarity protein 2)
- ERG (ETS transcription factor ERG)
- FKBP4 (FKBP prolyl isomerase 4)
- GABRR2 (gamma-aminobutyric acid type A receptor subunit rho2)
- HELZ (helicase with zinc finger)
- HEMK1 (HemK methyltransferase 1, mitochondrial release factors N(5)-glutamine)
- HESX1 (HESX homeobox 1)
- HLA-DRA (major histocompatibility complex, class II, DR alpha)
- KIAA0319L (KIAA0319 like)
- RPL18 (ribosomal protein L18)
- SLC5A6 (solute carrier family 5 member 6)
- SPEN (spen family transcriptional repressor)
- TCEA2 (transcription elongation factor A2)
- WASHC3 (WASH complex subunit 3)
- XBP1 (X-box binding protein 1)
- YME1L1 (YME1 like 1 ATPase)
